Gene set: Ier5 Required Notch-Mediated Induction GSE156487 2
Species: Homo sapiens
Database: Enrichr library RNAseq Automatic GEO Signatures Human
Study: GSE156487
Set type: genes differentially expressed between conditions of a GEO RNA-seq study

Up-regulated or higher (250):
YARS2, MARK1, RACGAP1, DDX39A, EIF2A, PRC1, MAP6D1, GATD3, LRP3, NUP93, RAD51AP1, MANEAL, EVL, NEO1, CCT8, STXBP1, GINS3, GART, CHST7, POLA2, NAT1, TP73, IER5, MRC2, TRA2B,
DPH7, TRMT10C, CERS4, CDC26, SEPTIN6, NXPE3, KRR1, CDC45, ASMTL, MED27, DNAJB11, AIF1L, RAD54L, ITGB2, PARP2, DPF1, GOT2, POLE2, IPO11, OSBPL11, LRP4, RRM1, PIGX, SAE1, PPP6C,
GALNT14, ARMC8, GLRX5, EIF2B5, CKAP2, AKT1, CIP2A, FGFR2, HOXD8, DIP2C, CDK1, C1orf21, ZNF639, PCID2, LMX1B, SPATA13, ALDH5A1, NUP210, IRX4, DRD2, ABHD13, ASF1B, PSMD2, UIMC1, WWOX,
GFM2, SYNGR1, GDF11, B4GALNT4, COMMD2, EIF5A2, GINS2, ATP2C1, ATG3, CFAP20, GLCCI1, COL18A1, ZNF704, MACROH2A2, ERO1B, VSIR, TIMCC, SORD2P, RMI1, UCK1, WDR46, MIS18A, CENPK, GBX2, PSME3IP1,
KCNS3, DCAF15, CTSV, CEP78, GCNT1, VOPP1, SPDL1, TSR2, TMEM38B, LHFPL6, SIVA1, CEP70, UMPS, C4orf46, CCND2, DHX36, RASIP1, NPL, HELLS, C9orf40, WDR5B, ABCC4, LOC102724594, MIX23, ECE2,
MSL2, PAK1, MED12L, FAM216A, ATP1B3, TRIML2, KATNB1, PAPOLA, PPP2R3B, AP2M1, DKK3, RBM17, RABL3, CENPP, POGLUT3, DHFR, RNF130, ECT2, URM1, SLC71A2, PDPN, NTN1, USP39, DSCC1, GLUL,
KIFC1, RPL39L, TMX1, SH3BP1, RFC5, PPARGC1A, FEN1, FMNL3, U2AF1, ISY1, NCAPH, NEFL, SETD4, ATP5PF, RPL22L1, SPAG1, XRCC3, CNBP, SOBP, MAPKAP1, ELOVL7, SMC4, EPHX2, PARL, UBA5,
ATPSCKMT, IDH3A, BDKRB2, TFDP1, CA2, RUVBL1, SUMO3, ABHD10, ACTL6A, PRKCB, PRDM11, DONSON, TCF19, MIS18BP1, PHAX, FAM111A, CKS2, GTF3C5, DEPDC1B, PTTG1IP, NIPSNAP3A, TUB, PIGP, ACSS1, GNAL,
CBX1, MVB12B, RNASEH2C, FAM43A, SMC2, HMGN1, SLX9, NCAPG, PPP2R2C, DCUN1D1, RYK, SELENOT, AC011043.1, SPC25, NCS1, TOR1A, STK26, MRPL39, APEX2, CHAF1B, EDARADD, CCNH, CHST14, RFC4, ESCO2,
PDE5A, BAG5, DOCK11, OPA1, PLPBP, MRPL3, UBE2G2, VRK1, KNSTRN, GMPS, PYGL, HOMER2, CBR1, KBTBD6, RMI2, DUSP2, ACAD9, TYMS, C21orf58, GSKIP, ADGRB2, FANCD2, MNX1, RNF13, PIGQ

Down-regulated or lower (250):
GRB10, TRIM38, RO60, LMNA, MOV10, CD46, SDR42E1, AFDN, OSBP2, KCTD3, LLGL2, NSUN4, EPRS1, COL5A1, STAT4, CDC42, TADA1, RAB11FIP4, SCYL3, ZNF91, FMNL1, UCHL5, PPP2R5A, CFB, C1R,
CDC42BPA, NRDC, VWA1, LGALS3BP, DCN, GALE, KPNA6, PIK3R3, MVP, SH3GLB1, COPA, TFCP2, GATA3, IL22RA2, DSEL, TIMP3, FAAH2, HPDL, CC2D1B, CAP1, MPZL1, SFRP1, MAN1A1, CUL9, NEDD9,
ODF2L, ELP2, ACBD3, GNPAT, RETSAT, OPN3, LAMB3, ACSL1, MOCOS, STAT6, WDTC1, ADGRL2, C3orf36, COL16A1, ENAH, TRIM47, SLC8B1, RRAGC, DPYSL2, HS2ST1, TGM1, SLC43A2, SIKE1, RNPEP, NCSTN,
GLMP, RASA3, PRMT6, ITPR2, MAP1LC3A, CD74, GNAI3, NAV2, FCMR, GBE1, FLOT2, APOL1, FUCA2, CLIC3, UNC13B, FNDC3A, GPR37, TMEM167B, MANBA, TSPAN1, AKIRIN1, ATP2B4, SLCO2A1, TOR1AIP2, COBL,
SETDB1, PITPNA, AC234582.1, CRACDL, PTGER2, GGT5, TTC22, ENO1, MKNK1, MUC1, SLC66A1, ALDOC, LRRC41, KIFAP3, AGO3, PLEKHN1, ARK2C, RAB25, PPP1R3B, PSAP, TP53BP2, PLD2, THRB, GNB1, YTHDF2,
SH3BGRL3, CDC73, COL9A2, ADAM15, TBCE, ABCD3, IFI16, ARHGAP24, ECHDC2, CERS2, CCL28, YY1AP1, C1S, GCLM, KYNU, ME2, UBE4B, PLXDC2, TMEM164, DENND2B, CTBS, NBPF8, COL4A5, HP1BP3, PTPRG,
PSEN2, AKR1B15, ERMP1, QSOX1, TJP2, HPCAL1, HELZ2, CDC42SE1, MEGF6, VSTM2L, ABCA7, DAP3, ANGPT1, ZNF281, ACSL5, OLFML3, VNN1, CDK14, PATJ, PLPP3, OSBPL9, KRT86, WASF2, ESYT2, HACD4,
C8orf58, GJB3, ABCC2, PLD5, RPS6KA2, H6PD, IGF2BP3, MIA3, RAB17, PCDH9, HEXA, CAPN2, FPGT, CNN3, CNKSR1, GPBP1L1, TARBP1, ARHGAP27, EIF2D, IARS2, QRFPR, MAPKAPK2, CSDE1, DEDD, ABCB10,
MFAP5, NFIA, VDAC1P8, CHD1L, SPON2, CAPZB, TNFRSF14, RAB3GAP2, SND1, TLR2, GALNT6, MIGA1, EPS15, CPD, MYO6, RNLS, FN1, STXBP3, TEP1, CLIC4, SLC25A24, RPS6KC1, CTSO, PBXIP1, CRTC2,
NECTIN3, TIMP2, SUSD2, UFC1, AMOT, POLR3C, PGM3, GBP3, SNX7, CCNL2, GFOD3P, PLOD1, EXOC4, SPTLC3, EMC1, SUCLG2, CD55, SLIT2, KRT81, TSTD1, STAT3, PLD3, MAOA, DPP4, LEPR
